Organism: Homo sapiens
Source: Harmonizome dataset CMAP Signatures of Differentially Expressed Genes for Small Molecules
Set type: small molecule perturbation
Association: gene-small molecule associations by differential expression of gene following small molecule perturbation
Measurement: gene expression by microarray

Increased expression (99):
- ABCB6 (ATP binding cassette subfamily B member 6 (LAN blood group))
- AFG2B (AAA ATPase AFG2B)
- AGFG1 (ArfGAP with FG repeats 1)
- AK1 (adenylate kinase 1)
- ALCAM (activated leukocyte cell adhesion molecule)
- ALDOB (aldolase, fructose-bisphosphate B)
- ARHGAP24 (Rho GTPase activating protein 24)
- B3GAT1 (beta-1,3-glucuronyltransferase 1)
- BTG2 (BTG anti-proliferation factor 2)
- CASQ2 (calsequestrin 2)
- CCDC186 (coiled-coil domain containing 186)
- CD7 (CD7 molecule)
- CDC42BPA (CDC42 binding protein kinase alpha)
- CDK13 (cyclin dependent kinase 13)
- CIZ1 (CDKN1A interacting zinc finger protein 1)
- CNGB3 (cyclic nucleotide gated channel subunit beta 3)
- COL8A1 (collagen type VIII alpha 1 chain)
- CPN2 (carboxypeptidase N subunit 2)
- CYP1A2 (cytochrome P450 family 1 subfamily A member 2)
- DFFB (DNA fragmentation factor subunit beta)
- DNAI2 (dynein axonemal intermediate chain 2)
- DNM3 (dynamin 3)
- EDNRA (endothelin receptor type A)
- EFNB3 (ephrin B3)
- EFR3B (EFR3 homolog B)
- EPHB2 (EPH receptor B2)
- ETV6 (ETS variant transcription factor 6)
- FGFR1 (fibroblast growth factor receptor 1)
- GJA4 (gap junction protein alpha 4)
- GLYR1 (glyoxylate reductase 1 homolog)
- GM2A (ganglioside GM2 activator)
- GNAT1 (G protein subunit alpha transducin 1)
- GPATCH3 (G-patch domain containing 3)
- GPR137 (G protein-coupled receptor 137)
- H4C1 (H4 clustered histone 1)
- HERC3 (HECT and RLD domain containing E3 ubiquitin protein ligase 3)
- HLF (HLF transcription factor, PAR bZIP family member)
- HOXB5 (homeobox B5)
- IGL (immunoglobulin lambda locus)
- IL5RA (interleukin 5 receptor subunit alpha)
- IQCK (IQ motif containing K)
- ITPK1 (inositol-tetrakisphosphate 1-kinase)
- KANSL1L (KAT8 regulatory NSL complex subunit 1 like)
- KCNC1 (potassium voltage-gated channel subfamily C member 1)
- KCNG1 (potassium voltage-gated channel modifier subfamily G member 1)
- LAMA4 (laminin subunit alpha 4)
- LIN7A (lin-7 cell polarity scaffold A)
- LOXL2 (lysyl oxidase like 2)
- MAP4K1 (mitogen-activated protein kinase kinase kinase kinase 1)
- MCAM (melanoma cell adhesion molecule)
- MED31 (mediator complex subunit 31)
- MID1 (midline 1)
- MIER2 (MIER family member 2)
- MTHFR (methylenetetrahydrofolate reductase)
- MYCN (MYCN proto-oncogene, bHLH transcription factor)
- NRN1 (neuritin 1)
- OLFML2A (olfactomedin like 2A)
- ONECUT2 (one cut homeobox 2)
- P2RX1 (purinergic receptor P2X 1)
- PAPPA2 (pappalysin 2)
- PARVA (parvin alpha)
- PCDHA5 (protocadherin alpha 5)
- PCDHGB5 (protocadherin gamma subfamily B, 5)
- PDE4B (phosphodiesterase 4B)
- PDLIM3 (PDZ and LIM domain 3)
- PIP (prolactin induced protein)
- PLAC4 (placenta associated 4)
- PLCB1 (phospholipase C beta 1)
- POLR2J4 (RNA polymerase II subunit J4 (pseudogene))
- POU5F1B (POU class 5 homeobox 1B)
- PRDM2 (PR/SET domain 2)
- PTPN11 (protein tyrosine phosphatase non-receptor type 11)
- QSER1 (glutamine and serine rich 1)
- RBM26 (RNA binding motif protein 26)
- RPL35A (ribosomal protein L35a)
- SDHD (succinate dehydrogenase complex subunit D)
- SLC25A23 (solute carrier family 25 member 23)
- SLC5A2 (solute carrier family 5 member 2)
- SNED1 (sushi, nidogen and EGF like domains 1)
- SORBS2 (sorbin and SH3 domain containing 2)
- SOS2 (SOS Ras/Rho guanine nucleotide exchange factor 2)
- SPINK2 (serine peptidase inhibitor Kazal type 2)
- ST8SIA4 (ST8 alpha-N-acetyl-neuraminide alpha-2,8-sialyltransferase 4)
- TAF6L (TATA-box binding protein associated factor 6 like)
- TBX3 (T-box transcription factor 3)
- THEMIS2 (thymocyte selection associated family member 2)
- TNFRSF21 (TNF receptor superfamily member 21)
- TNFSF10 (TNF superfamily member 10)
- TOX3 (TOX high mobility group box family member 3)
- TRIM10 (tripartite motif containing 10)
- TUBA3C (tubulin alpha 3c)
- VAV2 (vav guanine nucleotide exchange factor 2)
- WIPF1 (WAS/WASL interacting protein family member 1)
- WNK1 (WNK lysine deficient protein kinase 1)
- ZNF204P (zinc finger protein 204, pseudogene)
- ZNF304 (zinc finger protein 304)
- ZNF41 (zinc finger protein 41)
- ZNF415 (zinc finger protein 415)
- ZSWIM1 (zinc finger SWIM-type containing 1)

Decreased expression (98):
- PRKACG (protein kinase cAMP-activated catalytic subunit gamma)
- SPTLC3 (serine palmitoyltransferase long chain base subunit 3)
- RNF208 (ring finger protein 208)
- OR2F1 (olfactory receptor family 2 subfamily F member 1)
- NUP42 (nucleoporin 42)
- TMEM53 (transmembrane protein 53)
- RNF126P1 (ring finger protein 126 pseudogene 1)
- PAIP2B (poly(A) binding protein interacting protein 2B)
- WDR76 (WD repeat domain 76)
- ERN2 (endoplasmic reticulum to nucleus signaling 2)
- CENPO (centromere protein O)
- KIF13A (kinesin family member 13A)
- MOCS3 (molybdenum cofactor synthesis 3)
- FUZ (fuzzy planar cell polarity protein)
- PLAT (plasminogen activator, tissue type)
- MTERF4 (mitochondrial transcription termination factor 4)
- H2AC16 (H2A clustered histone 16)
- USB1 (U6 snRNA biogenesis phosphodiesterase 1)
- MGC12488
- UBQLN4 (ubiquilin 4)
- ZBTB22 (zinc finger and BTB domain containing 22)
- ARC (activity regulated cytoskeleton associated protein)
- TDRD12 (tudor domain containing 12)
- SPATA2L (spermatogenesis associated 2 like)
- VASH1 (vasohibin 1)
- LRRC23 (leucine rich repeat containing 23)
- SPRR2B (small proline rich protein 2B)
- PAFAH1B2 (platelet activating factor acetylhydrolase 1b catalytic subunit 2)
- DNAJC7 (DnaJ heat shock protein family (Hsp40) member C7)
- ZNF219 (zinc finger protein 219)
- PRR4 (proline rich 4)
- TFAP4 (transcription factor AP-4)
- KRT8P12 (keratin 8 pseudogene 12)
- TMEM158 (transmembrane protein 158)
- KMT5A (lysine methyltransferase 5A)
- VPS33A (VPS33A core subunit of CORVET and HOPS complexes)
- PPP4R3B (protein phosphatase 4 regulatory subunit 3B)
- RASSF1 (Ras association domain family member 1)
- HSD17B14 (hydroxysteroid 17-beta dehydrogenase 14)
- PMEL (premelanosome protein)
- OPA3 (outer mitochondrial membrane lipid metabolism regulator OPA3)
- NR1H2 (nuclear receptor subfamily 1 group H member 2)
- CORO7 (coronin 7)
- DNAL4 (dynein axonemal light chain 4)
- CCDC9 (coiled-coil domain containing 9)
- NEAT1 (nuclear paraspeckle assembly transcript 1)
- DDX54 (DEAD-box helicase 54)
- FLJ22184
- RAB33B (RAB33B, member RAS oncogene family)
- GRTP1 (growth hormone regulated TBC protein 1)
- LOC202181
- OVGP1 (oviductal glycoprotein 1)
- FAM204A (family with sequence similarity 204 member A)
- OSMR (oncostatin M receptor)
- CIDEC (cell death inducing DFFA like effector c)
- BGLAP (bone gamma-carboxyglutamate protein)
- CAMK1 (calcium/calmodulin dependent protein kinase I)
- TNRC6B (trinucleotide repeat containing adaptor 6B)
- PTPRS (protein tyrosine phosphatase receptor type S)
- DTX2 (deltex E3 ubiquitin ligase 2)
- OAS3 (2'-5'-oligoadenylate synthetase 3)
- MXD3 (MAX dimerization protein 3)
- GLRA1 (glycine receptor alpha 1)
- VCPIP1 (valosin containing protein interacting protein 1)
- NDRG1 (N-myc downstream regulated 1)
- LAMB2 (laminin subunit beta 2)
- OR7E47P (olfactory receptor family 7 subfamily E member 47 pseudogene)
- NKAIN1 (sodium/potassium transporting ATPase interacting 1)
- SLC16A10 (solute carrier family 16 member 10)
- RELB (RELB proto-oncogene, NF-kB subunit)
- TAP1 (transporter 1, ATP binding cassette subfamily B member)
- RHBDF2 (rhomboid 5 homolog 2)
- CD3D (CD3 delta subunit of T-cell receptor complex)
- ZNF428 (zinc finger protein 428)
- IPO8 (importin 8)
- CDADC1 (cytidine and dCMP deaminase domain containing 1)
- PRRG4 (proline rich and Gla domain 4)
- C14orf93 (chromosome 14 open reading frame 93)
- ZBTB39 (zinc finger and BTB domain containing 39)
- CLIC2 (CLIC family member 2)
- TMEM120B (transmembrane protein 120B)
- GPC3 (glypican 3)
- GPRASP1 (G protein-coupled receptor associated sorting protein 1)
- PP14571
- POLH (DNA polymerase eta)
- DET1 (DET1 partner of COP1 E3 ubiquitin ligase)
- USP27X (ubiquitin specific peptidase 27 X-linked)
- SPAG7 (sperm associated antigen 7)
- CEL (carboxyl ester lipase)
- GNB1L (G protein subunit beta 1 like)
- USP19 (ubiquitin specific peptidase 19)
- HLA-J (major histocompatibility complex, class I, J (pseudogene))
- LHX6 (LIM homeobox 6)
- ALG12 (ALG12 alpha-1,6-mannosyltransferase)
- CIRSR (corepressor of RBPJ and splicing regulator)
- MYLK (myosin light chain kinase)
- VAV1 (vav guanine nucleotide exchange factor 1)
- ALKBH4 (alkB homolog 4, lysine demethylase)

Gene set: ofloxacin-4696
